Organism: Rattus norvegicus
Source: Enrichr library DrugMatrix
Set type: genes differentially expressed in rat or human cells and tissues after a compound
Resource: https://ntp.niehs.nih.gov/drugmatrix/

Up-regulated or higher (273):
Igfbp5, Zfp36l1, Abcc4, Klf9, Vdr, Pcmtd2, Mef2a, Ppp3ca, Cdkn1c, Magt1, Dyrk2, Rai14, Bmpr1a, Top1, Prelid1, Jmjd1c, Adap2, Tnpo3, Mrpl43, Abtb2, Paics, Chd4, Usp7, LOC682217, Sars1,
Rab8b, Ddx24, Rps19, Cdk19, Gapvd1, Cpne3, Espn, Prph, Dapk1, Glod5, Mrpl45, Popdc2, Vapb, Rnls, Clcn1, Stat3, Sertad2, Rps3a, Cxxc5, Ube2b, Vps51, Prkaa2, Tsc22d4, Cblb, Bach1,
Sert1, Asic3, Adipor2, Asxl1, Tpp1, Rpp25l, Cyp51, Tacr1, Ak3, Ikzf5, Pkd2, Dst, Pgap2, Anp32a, Slc22a12, Clp1, Mxd4, F5, Nf1, Psma4, Cyp2e1, Syt17, Cnot7, Scn4a, Dusp2,
Camk2n1, Hspa5, Lamp1, Dcn, Bend5, Prlr, Secisbp2l, Qki, Ednrb, Isg20l1, Galnt2, Pxmp4, Glul, Trrap, Rps17, Slc4a4, Mgat3, Wbp1l, Gda, Kti12, Tsc22d2, Clic2, Ddx6, Pdgfa, Galm,
Zbtb7a, Klf7, Chst10, Zfp462, Irf2bpl, Nr2f2, Ctsl, Mrpl18, Papola, Cldnd1, Med1, Mtdh, Dnajc3, Mmp2, Pals1, Sc5d, Tcf4, Srrm2, Bckdhb, Atp6v1a, Cpd, Ca2, Gpr21, Tor1aip1, Ppp4r3a,
Enpep, Kmt2e, Trio, Rcor1, Hipk2, Tob2, Msi2, Abi1, Sfxn5, Fos, Uty, Nptxr, Msl2, Nsmaf, Mecom, Cavin1, Pgap6, Plpp3, Cyp26b1, Mtmr9, Faap24, Zdhhc20, Wdfy1, Ankra2, Rabl6,
Wipf1, Psmd4, Sult1c2a, Txnip, Nlgn2, Pabir1, Inhbe, Csde1, Capn15, Adora3, Ppargc1a, Enpp1, Hrg, Cisd2, Ybx1, Kdm5b, Ccng1, Bcr, Pecr, Pum1, Igfbp3, Dkc1, Hao2, Tdrd3, Fth1,
Tnf, Lman1, Mpp1, Avpr2, Cd47, Banf1, Camk2g, Casr, Rbsn, Eps8, Mgll, Zcchc7, Copz1, Rassf5, Bmpr2, Marcks, Ints13, Serpini2, Creg1, Pdlim5, P4ha1, Oxr1, Id4, Myo9b, Znrf1,
Mrps5, Add3, Alpk3, Gclc, Hand1, Gldc, Alcam, Wdr37, Klf6, Acsl1, Map3k12, Ube2g1, Smad5, Tmed7, Rnf166, Hip1, Slc25a30, Prodh2, Etv5, Eif3a, Arhgef12, Agtrap, Anpep, Fst, Lamp2,
Ipmk, Nfib, Slc4a1, Foxa3, Fyttd1, Pts, Maf, Acp2, Trappc5, Ccnt2, Tsn, Mag, Abcc1, Rpp14, Spon1, Cideb, Thnsl2, Desi2, Cdc42, Kmt5a, Ddc, Hectd1, Palm2akap2, Rbms3, Stt3b,
Il6st, Ghdc, Baat, Mtarc2, Chd7, Brd2, Rbm25l1, Ahdc1, Dgkg, Ptprj, Ccdc86, Hmga2, Nup214, Gpatch8, Klf4, Lrp6, Cul3, Kmt2b, Cdc50a, Cbx6, Slc17a5, Dao, Atp2b1

Down-regulated or lower (327):
Aadat Abhd14b Abhd17c Acaa2 Acadl Acadm Acox1 Acsm2 Acta2 Acy1 Adi1 Adss2 Agrn Agxt2 Ahcy Akr1a1 Akr1b1 Akr7a3 Aldh6a1 Ankrd13c Anp32e Anxa1 Anxa5 Ap2m1 Apcs
Arf4 Arl2bp Arl8b Atp1b1 Atp1b3 Atp5f1a Atp5f1c Atp5f1d Atp5mc1 Atp5mc2 Atp5mc3 Atp5pb Atp5po Atp6ap2 Atp6v1f Bcap31 Bkgd Bri3 Btbd1 Btbd2 Btf3 Bzw1 C10h5orf15 C1qbp Calb1
Calm2 Calm3 Canx Ccdc47 Ccni Cd63 Cd74 Cela1 Ces1c Chd1l Chpt1 Churc1 Cib1 Cisd1 Clta Cltc Cltrn Cmpk1 Cndp1 Cnn3 Coa5 Comt Copb2 Cotl1 Cox5a
Cox7b Crtap Cryab Cryz Cs Csrp1 Cstb Ctbp1 Ctsh Cux1-ps1 Cx3cl1 Cxcl12 Cyb5a Cycs Cyp4a8 Dcxr Defb1 Degs1 Dek Dhtkd1 Dio1 Dpp4 Dpp7 Dstn Dusp3
Dusp7 Echs1 Egf Eif4g2 Eif5 Epcam Ethe1 Etnk1 Ezr Fbp1 Fh Fhl1 Fmo1 Fmo3 Fxyd2 Gabarap Galnt11 Gamt Gatm Gc Gclm Gdi2 Ggh Gnb1 Gpm6a
Gpx3 Gspt1 Gsta3 Gstp1 Gstt3 Gucy1b2 H1f0 Haao Hadh Hadhb Hexa Hmgn1 Hmgn3 Hnmt Hnrnpk Hprt1 Hsbp1 Hspa8 Hspe1 Iah1 Ibsp Idh3g Immt Inmt Ivns1abp
Kgd4 Kiaa1191 Klk1b3 Pnp Krt7 Lactb2 Lamtor1 Ldha Ldhal1 Ldhb LOC103690178 LOC690109 Lrp2 Lrpap1 Lsm5 Ltbp4 Maf1 Mdh2 Me1 Mgp Micos10 Mif Mpc1 Mrfap1 Mrpl28
Mrps12 Mrps33 Myh9 Nat8f3 Ndfip1 Ndrg1 Ndufa5 Ndufaf8 Ndufb10 Ndufb5 Ndufs7 Ndufv2 Nedd8 Nherf1 Nit1 Nit2 Nme2 Nnt Npc2 Npm1 Nrep Nudt4 Osgin1 Ostf1 Oxa1l
P4hb Pcbp1 Pcca Pccb Pgam1 Pgk1 Pitpnb Plac8 Plau Plbd2 Plekhb2 Plpbp Pmpca Pnpla2 Pnrc2 Pole4 Ppp1cb Ppp1cc Ppp2ca Ppp2r1b Prdx1 Prdx2 Psat1 Psma1 Psma5
Pttg1ip Pyroxd2 Rab11a Rab17 Rab29 Rack1 Raly Ranbp1 Rbm39 Rbp1 Retsat RGD1561181 RGD1564906 Rheb Rida Rmnd5a Rnasek Rnf5 Rpl10 Rpl10a Rpl23 Rpl29 Rpl39 Rps11 Rps15
Rps20 Rps6 Rps8 Rpsa Rraga RT1-Da Rtl8a S100a4 Samm50 Sdcbp Sdhb Sdhd Sec11a Selenof Selenop Serp1 Skap2 Slc19a1 Slc22a2 Slc25a10 Slc25a3 Slc37a4 Slc38a2 Slc3a1 Slc7a12
Slco1a1 Smim7 Smpd1 Snrnp27 Snw1 Snx3 Snx5 Snx6 Sod1 Sostdc1 Sparc Spcs3 Spp1 Spp2 Sptbn1 Srsf5 Stard7 Stmn1 Sub1 Sumo3 Sypl1 Tagln2 Taldo1 Tbca Tff3
Tmbim6 Tmed10 Tmed2 Tmem14c Tmem50a Tomm22 Tpm4 Tpt1 Tram1 Tsc22d1 Tspan3 Tst Tubb4b Tubb5 Txn1 Txndc15 Uba2 Ugdh UGT1A6 Umod Uqcrc2 Vdac2 Vdac3 Vps29 Ywhah
Zfand6 Zfp638

Gene set: 2-Acetylaminofluorene-30 mg/kg in CMC-Rat-Kidney-3d
